Gene list: HCN2
Organism: Homo sapiens
Source: Harmonizome dataset CM4AI KOLF21J CRISPRi Gene Perturbation Atlas
Set type: gene perturbation
Association: gene-gene perturbation associations by differential expression of gene A following perturbation of gene B
Measurement: gene expression by RNA-seq
hyperpolarization activated cyclic nucleotide gated potassium channel 2. Hyperpolarization-activated cation channels of the HCN gene family, such as HCN2, contribute to spontaneous rhythmic activity in both heart and brain.[supplied by OMIM, Jul 2010] (NCBI Entrez Gene Database, 610)

Increased expression (239):
DGCR6, TMPRSS6, WDR64, SPDYE2B, MISP, PNOC, SAA4, TKT, SHE, CD8B, CETP, ERLIN1, TMIGD2, P2RY2, CABP4, NKPD1, SPEGNB, MINDY4B, HES2, SMIM45, GNGT2, TM4SF19, LOXL4, LY6G6C, BTG4,
GABRA6, TLX2, BATF, NR4A3, FOLR2, TNFSF10, TMEM151A, HES3, GLYAT, CASP4, ARHGAP36, TM4SF20, PEAR1, MUC5B, OR2J2, MYOM2, C12orf71, CXCL1, GRP, CSTL1, RPEL1, MMP20, CRYGN, AIPL1, SPINK14,
LVRN, RTP3, HIPK4, NUDT18, DLX4, SLC10A6, CELA1, KCNE1, KCNE4, TMEM217, ATOH1, C1orf232, OSTN, TMEM119, MFRP, PABPC1L2B, VCX3B, SBSN, PIWIL1, SLC12A3, KLRF1, MIA, SPATA25, TBC1D3L, CIMAP1D,
CTXND1, H2AP, CPLANE2, TMEM275, LOC124906892, ELFN2, GBP6, CAPN9, CXCL13, TPTE, TFEC, SLC6A19, ZACN, FGF22, VTN, KNG1, SDR9C7, PLIN1, NANOS3, PRODH2, DGAT2L6, FAM187B, HLF, TLR6, HAPLN2,
OR11A1, CD79A, OLAH, CCR6, VSX2, CCDC17, CD300LG, SLC22A16, TM4SF1, PSG5, PCDHGA3, FIBIN, CBX8, SPATA4, HOXD3, GOLGA6D, TBC1D10C, KLF1, LCN9, CXCR4, GRK1, SERPINB7, KCNA6, CT55, HAMP,
SERPINB8, EREG, GPR149, POU4F2, P2RY13, LOC101929614, LY6H, MOBP, NR5A1, DLX1, SIGLEC11, ORM2, PLA2G12B, IDI2, CYP2D6, KCTD18, NKX6-2, CRYBA4, PTPN22, EPGN, FBXO47, P2RY10, TFAP2A, PCDHAC1, ALOX5AP,
VTCN1, GJC2, GRAP2, GOLGA8M, ATP6V0D2, SLCO1C1, ADAM20, ADAM29, ZNF831, TAS2R42, CDCP2, IL17F, NLRP6, CLEC2A, PECR, PDK4, PHOX2A, FUT6, CARNS1, SCN3A, ALOX15B, TTC22, LMX1A, KRT17, LST1,
CASQ2, ESAM, MTHFSD, GBA3, PRRX1, MRGBP, TFAM, NECAB2, AKR1D1, TRIM25, SDHAF4, RNF152, EVA1A, ZNF585A, ZMYM5, RAB11A, PDE7A, SEC61A1, ADORA1, HERC6, PSD4, IL31RA, PYGB, ZBTB7B, PDZD8,
SERPINE1, CPEB3, RPUSD1, MPC1, OXSR1, SLC39A8, DPP6, PRSS36, BRDT, AHCYL2, LEPROTL1, FAM240C, SIX1, GRM6, FAM161A, TOGARAM2, ARL1, DPY30, ZNF329, BORCS8, COQ5, BANK1, RNF40, CRADD, CHST10,
BFSP1, CCNE1, MOCOS, ZNF589, WIPI1, ASTN2, CDT1, GPS1, ASB7, SLIT3, IREB2, MED4, DSEL, YIPF5

Decreased expression (126):
PCDHA13 NAA80 CCDC191 NOTO CA7 RNFT1 SLC1A2 COQ6 HCN2 CSP2 KRTAP5-11 CACNG2 ALX4 PNPLA1 OR1F1 EBF2 FOSB POSTN PCDHB15 ANKRD42-DT CYP27B1 TMC2 PNLDC1 LGALS4 MSANTD1
GHRHR PANX2 LENG9 PI16 PANK3 ST6GALNAC1 TMOD4 ALOXE3 RNF227 MROH7 SLC16A11 LY6L TMEM238L PEAK3 FGR FGF21 ADCY4 KY IL4I1 RBFOX1 CEBPB RAD51AP2 MAMDC4 BTNL8 NOX3
SYCP2 HPD SLC6A16 DENND5A TNNI1 SGO2 IL12RB2 KIAA2012 FAM124A STPG4 NABP1 SPESP1 GCNT7 ZNF221 TSSK6 LENG8 POLH LMO3 MAP3K13 ARL8A ACTB BLZF1 KCTD21 TNFRSF19 DRP2
SPDYE5 PDXK LUZP2 TLR5 GPR20 KCNIP3 PPP4R4 CLIC4 CCDC180 SARS1 LIN37 PIGK LRRC39 EPSTI1 HCLS1 AZIN2 C8orf88 GRAMD2A SYTL5 PEBP4 TIGAR NOP9 PRELID2 TRAPPC5 PPP1R12B
TMEFF1 RUNDC3B PRIM2 NFIC ID1 DCTD BRD2 SYNDIG1L ASPN SMAP2 CUX2 P4HA1 SLC2A14 MGRN1 ASB18 DHRSX RTL4 TFDP1 TSHR ADAM15 KANSL1L NUCLEOLIN HELQ TOR2A NFKB2
TIPARP
